Organism: Homo sapiens
Source: Harmonizome dataset CMAP Signatures of Differentially Expressed Genes for Small Molecules
Set type: small molecule perturbation
Association: gene-small molecule associations by differential expression of gene following small molecule perturbation
Measurement: gene expression by microarray

Increased expression (98):
SIPA1L1, VPS13B, DVL2, RHBDD3, SPTBN5, ADRA2C, HOXC11, KEL, EYA3, MIOS, MTUS1, ZSCAN32, FRS3, CA5B, XYLB, CD68, IGHD, MAN1A2, CYP2W1, CLTA, APOA1, GDF5, PLSCR3, SPTLC2, ETV7,
PCSK6, MET, IGF2-AS, PART1, KDM4B, TBC1D1, ADCY9, RGS12, ZBTB17, OSGIN2, BMP8B, FRMD8, NFKBIB, B3GNT3, ALDH1A3, OPRL1, RETREG1, APOE, ACAN, CYLD, COXFA4L2, LRP1, PNPLA4, SLCO3A1, DMC1,
LOC730101, HOXA4, NDOR1, APC, SLIT2, LMTK2, H3C2, HOXA3, IQSEC1, HFE, BTNL3, SPACA9, MLXIPL, NR4A2, ABCB8, ABLIM1, HNF4A, CACNB3, DNAAF1, BRF1, INE1, ZNF444, VEGFC, GLYAT, RHOBTB3,
HSD17B14, H2AC14, NTRK2, ZEB1, GRM8, GJA4, SVEP1, DAB2, AP3S2, CTSF, TSC22D4, SH3BP2, ZBTB20, BICD1, DPP4, GJA8, LLPH, SERPINI1, PRB4, PTPN13, CD200, PKD1L1-AS1, BMP10

Decreased expression (98):
- ADTRP (androgen dependent TFPI regulating protein)
- AGBL5 (AGBL carboxypeptidase 5)
- APOBEC2 (apolipoprotein B mRNA editing enzyme catalytic subunit 2)
- APOL6 (apolipoprotein L6)
- ARHGEF1 (Rho guanine nucleotide exchange factor 1)
- ATAT1 (alpha tubulin acetyltransferase 1)
- BAHD1 (bromo adjacent homology domain containing 1)
- BTBD18 (BTB domain containing 18)
- CAPN15 (calpain 15)
- CBX7 (chromobox 7)
- CCDC71 (coiled-coil domain containing 71)
- CCDC85C (coiled-coil domain containing 85C)
- CCL21 (C-C motif chemokine ligand 21)
- CDK3 (cyclin dependent kinase 3)
- COL9A2 (collagen type IX alpha 2 chain)
- COLQ (collagen like tail subunit of asymmetric acetylcholinesterase)
- CORT (cortistatin)
- CPA4 (carboxypeptidase A4)
- CYP2B7P (cytochrome P450 family 2 subfamily B member 7, pseudogene)
- DYNC2H1 (dynein cytoplasmic 2 heavy chain 1)
- EFNA4 (ephrin A4)
- EHD3 (EH domain containing 3)
- EHHADH (enoyl-CoA hydratase and 3-hydroxyacyl CoA dehydrogenase)
- EPHB6 (EPH receptor B6)
- EXD3 (exonuclease 3'-5' domain containing 3)
- FAM120C (family with sequence similarity 120 member C)
- FRMD1 (FERM domain containing 1)
- GPR20 (G protein-coupled receptor 20)
- H1-6 (H1.6 linker histone, cluster member)
- H2BC11 (H2B clustered histone 11)
- H4C1 (H4 clustered histone 1)
- HDAC11 (histone deacetylase 11)
- HTRA1 (HtrA serine peptidase 1)
- HYAL3 (hyaluronidase 3)
- ID1 (inhibitor of DNA binding 1)
- IFT81 (intraflagellar transport 81)
- IGFBP4 (insulin like growth factor binding protein 4)
- IL12RB1 (interleukin 12 receptor subunit beta 1)
- IL24 (interleukin 24)
- INO80D (INO80 complex subunit D)
- KCNMB1 (potassium calcium-activated channel subfamily M regulatory beta subunit 1)
- L2HGDH (L-2-hydroxyglutarate dehydrogenase)
- LAMB3 (laminin subunit beta 3)
- LINC00597 (long independently transcribed non-coding RNA 597)
- LOC100286895 (cell division cycle 27 homolog pseudogene)
- LRP5 (LDL receptor related protein 5)
- MAB21L4 (mab-21 like 4)
- MCOLN1 (mucolipin TRP cation channel 1)
- MEGF8 (multiple EGF like domains 8)
- MPZ (myelin protein zero)
- MRAS (muscle RAS oncogene homolog)
- MYO15A (myosin XVA)
- MYOZ1 (myozenin 1)
- NPFFR1 (neuropeptide FF receptor 1)
- PCBP4 (poly(rC) binding protein 4)
- PCK1 (phosphoenolpyruvate carboxykinase 1)
- PDE12 (phosphodiesterase 12)
- PFN2 (profilin 2)
- PGAP4 (post-GPI attachment to proteins GalNAc transferase 4)
- PGP (phosphoglycolate phosphatase)
- PHOX2A (paired like homeobox 2A)
- POM121 (POM121 transmembrane nucleoporin)
- PRICKLE3 (prickle planar cell polarity protein 3)
- PRKCE (protein kinase C epsilon)
- PRY (PTPN13 like Y-linked)
- PSG4 (pregnancy specific beta-1-glycoprotein 4)
- PYGB (glycogen phosphorylase B)
- RAB11FIP5 (RAB11 family interacting protein 5)
- RAB3IL1 (RAB3A interacting protein like 1)
- RAD54L2 (RAD54 like 2)
- RELB (RELB proto-oncogene, NF-kB subunit)
- REPS2 (RALBP1 associated Eps domain containing 2)
- RFXAP (regulatory factor X associated protein)
- RHBDF2 (rhomboid 5 homolog 2)
- RNF126P1 (ring finger protein 126 pseudogene 1)
- RNPEPL1 (arginyl aminopeptidase like 1)
- SCD5 (stearoyl-CoA desaturase 5)
- SLC27A5 (solute carrier family 27 member 5)
- SLC35F6 (solute carrier family 35 member F6)
- SLC8B1 (solute carrier family 8 member B1)
- SULT1A2 (sulfotransferase family 1A member 2)
- TAOK1 (TAO kinase 1)
- TBKBP1 (TBK1 binding protein 1)
- TCTN1 (tectonic family member 1)
- THBS3 (thrombospondin 3)
- THRAP3 (thyroid hormone receptor associated protein 3)
- TNFRSF10D (TNF receptor superfamily member 10d)
- TRAF1 (TNF receptor associated factor 1)
- TTC4 (tetratricopeptide repeat domain 4)
- TUBA3C (tubulin alpha 3c)
- TUBB2A (tubulin beta 2A class IIa)
- UAP1L1 (UDP-N-acetylglucosamine pyrophosphorylase 1 like 1)
- VPS33A (VPS33A core subunit of CORVET and HOPS complexes)
- WDR25 (WD repeat domain 25)
- XYLT2 (xylosyltransferase 2)
- ZBTB25 (zinc finger and BTB domain containing 25)
- ZNF177 (zinc finger protein 177)
- ZNF862 (zinc finger protein 862)

Set: fulvestrant-6197
